Screen: Increased/decreased drug resistance in HAP-1, Vorinostat/SAHA 0.9 µM
Species: Homo sapiens
Database: BioGRID ORCS
Description: The authors screened for human ubiquitin pathway genes, including 629 E3 ubiquitin ligases and 56 deubiquitinating enzymes (DUBs), whose knockout led to increased resistance to the specified drug (positive log2fc) or increased sensitivity to the drug (negative log2fc).|Biological process: Transcription/RNA processing
Cells: HAP-1 (Chronic Myelogenous Leukemia Cell Line)
Setup: Drug Exposure, 8 Days, Vorinostat/SAHA 0.9 µM
Phenotype: response to chemicals
Library: CRISPRn (Hundley, 2021) (CRISPRn, knockout, Cas9)
Format: Pool, positive and negative selection
Genes scored: 697
Analysis: Log2 Fold Change (L2FC)
Hit criterion: Score.1 (Log2FC) <= -0.3 AND Score.2 (p-Value) <= 0.01 OR Score.1 (Log2FC) >= 0.3 AND Score.2 (p-Value) <= 0.01
Study: Hundley FV (2021), PMID 33539788

Hits (3):
- ZBTB10 (zinc finger and BTB domain containing 10): Log2FC -0.322
- SKP2 (S-phase kinase associated protein 2): Log2FC 0.316
- TRIM37 (tripartite motif containing 37): Log2FC 0.328
